Set: CHRNG
Species: Homo sapiens
Database: Harmonizome dataset LINCS L1000 CMAP CRISPR Knockout Consensus Signatures
Description: cholinergic receptor, nicotinic, gamma (muscle). The mammalian muscle-type acetylcholine receptor is a transmembrane pentameric glycoprotein with two alpha subunits, one beta, one delta, and one epsilon (in adult skeletal muscle) or gamma (in fetal and denervated muscle) subunit. This gene, which encodes the gamma subunit, is expressed prior to the thirty-third week of gestation in humans. The gamma subunit of the acetylcholine receptor plays a role in neuromuscular organogenesis and ligand binding and disruption of gamma subunit expression prevents the correct localization of the receptor in cell membranes. Mutations in this gene cause Escobar syndrome and a lethal form of multiple pterygium syndrome. Muscle-type acetylcholine receptor is the major antigen in the autoimmune disease myasthenia gravis.[provided by RefSeq, Sep 2009] (NCBI Entrez Gene Database, 1146)
Link: https://ncbi.nlm.nih.gov/gene/1146
Set type: gene perturbation
Association: gene-gene associations by differential expression of gene A following perturbation of gene B
Measurement: gene expression by L1000 assay

Increased expression (249):
S100A8, DNAJA3, LTF, HMGCS1, CHAC1, XPO7, TMEM158, PLBD1, S100A4, NIBAN1, RPS4Y1, NEAT1, TCTA, PPL, NR2F1, RXRA, G6PD, FBLN1, TIMP3, KRT14, KRT15, MEST, ASNS, TGFB1, PTN,
GNAS, TRIB2, PEG10, PLK2, MET, SMAD7, CHST2, TENT4A, SERPINF1, TNS3, SLIT2, SRD5A1, KRT17, RBPMS, DYNLL1, S100A9, PRDX2, KRT5, CFB, ABCB6, CHI3L1, CRABP2, FSTL1, NXN, ADO,
MAGEA3, SH3BGRL3, PLD3, UBE3C, AMOTL2, VCL, SLC7A1, MEIS2, G0S2, ITGAM, TACSTD2, TYMP, NOTCH1, PGD, KRT19, EIF3B, ADARB1, AKR1C2, ACTN4, CXCL9, GATAD2A, PLXNB2, CPB1, ITGB2, RND3,
COL5A1, AP3D1, OSBPL10, MMP7, NOTCH2, CRYAB, IL1RN, RAPSN, PGGHG, AQP3, EXT1, CX3CR1, NSMF, LAMC1, PDE4A, KLK11, PKP1, SYNE3, ADIPOR2, UBE2S, CEBPB, S100A2, CKAP4, GANAB, IGFBP6,
GNAI1, TRIM29, FABP4, COL6A3, C1S, STIP1, IRAK1, TRIO, SERPINE2, RHOBTB3, SLC7A5, LUM, CRISPLD2, TNFAIP2, UBR4, LY6E, P3H2, MTCL1, DUSP5, ANKRD27, SOX9, GADD45A, CXCL10, ELN, ZMIZ1,
KPNB1, ATP6V1B2, GPX3, HS2ST1, OGT, SHOX2, FLNA, TUBA4A, HMOX1, TMEM259, CSRP3, IFITM3, BSG, MARCHF6, NUAK1, MRPS30, IFI30, PKM, CITED2, ID1, SERPINB2, SLC2A1, MB, PEA15, EFR3A,
STAM, STK38, EHD2, ALOX5, ZNF512B, HSPB8, PACSIN2, EPHA2, PDGFRB, NGFR, COL16A1, PLXNA1, GRAMD4, RTN2, EML3, BCAP31, UBE2M, HBD, BHMT2, FHOD3, DVL1, PDGFC, SEC14L1, EHD3, GABRE,
MICAL2, ADCY7, ANKRD17, C1R, S100A11, RAD23B, RGS16, CBS, EPHA3, HMGN3, TXNRD1, TRIP6, NUCB1, ACTB, C1QA, NPC1, RERE, HOPX, IDO1, LHFPL6, EGR2, BAHCC1, RBCK1, STUB1, S100A12,
KDM5D, KRT13, NIPBL, NAV2, PDZK1IP1, CDC37, GATA2, CHERP, SEC16A, COL6A2, BRD4, CCN3, CLEC7A, PMP22, CTSB, MECP2, PAFAH1B1, SERPING1, MMP2, STC2, NAPA, RAB8A, KHSRP, KRT16, CUL1,
HSPA1A, ANOS1, PRMT1, CAPRIN2, CDC34, MAGEF1, TXLNA, AHNAK2, RTL8A, COL5A2, RRBP1, SKIC2, TUG1, CSTA, FOXF2, ATP13A3, CCDC86, GCLC, PLS3, BGN, LRRC15, HK2, TBL1X, IRS1

Decreased expression (250):
TFF1, MAP7, PEG3, F2RL1, SELENOP, LGALS4, BPHL, COQ8A, DAXX, PDCD4, ECI2, FABP1, KRT20, SOX17, HOXC6, ZNF721, RNASE1, GSTO1, ASRGL1, AHCY, HSPB1, CLCA1, MUC2, HSBP1, ADD3,
PLP1, ERAP2, NPIPB3, EDN3, PCK1, TFF3, SNHG32, SLC12A2, DMAC2L, UGT2B15, SLC26A2, ITM2C, HEPH, SH3YL1, COX4I1, EPCAM, PLK1, CFDP1, RXYLT1, NPTX2, SLC35A3, CLEC2B, STEAP1, CDKN2C, GUSBP3,
EMX2, NDUFB5, IQCK, CALML4, ETNPPL, AGTR1, EVI2A, SI, BCL11A, CMC2, MYCN, CLDN8, MRPS16, LEFTY1, CCNG1, CRIP1, CDH17, GUCY2C, CDKN1B, NT5E, TXNDC9, ATP5MC2, PEX2, TXNIP, GNG7,
SNRPG, RMND1, CAMK2N1, GPA33, STMN4, CNIH4, ACYP2, LAGE3, GTF2H5, RPP40, IFT52, COX7A1, TP53I3, HOXB7, DYNC2LI1, CXCL12, RUBCNL, HERPUD1, MLF1, EAF2, SEMA6A, EIF3E, MMP3, PTGS2, UGT2B17,
LIPT1, EFHD1, SLC26A3, TMEM63A, ZNF165, RPS14P3, SIRT5, SPA17, TAC1, MT1F, ATP8B1, ISG20, CAMLG, ACAT2, IL15, XIC, MAB21L2, NTS, SHTN1, OPHN1, HSD11B2, ARL3, PLSCR4, ZFP36L2, NSA2,
ESR1, KRCC1, GPM6A, ITGAE, RARRES1, FKBP5, HEBP2, MRPS18B, CXCL8, LXN, CKS2, RSL24D1, NFU1, LRRC19, BMX, FIS1, FAM171A1, TMEM14B, PPCS, HSPA2, TMEM231, WASHC3, DEFA5, CRIPT, DLK1,
TAF1D, LINC00623, HBB, MYO5C, KATNA1, ATRAID, ZNF652, ATG3, BMP7, SPON1, ENPP4, NSL1, LCMT1, IL17RB, ATP5F1C, RAB40B, NRN1, TREM1, MAGT1, TSNAX, MAPKAPK5-AS1, BAMBI, THBS1, SCGB2A1, MRPL18,
ERGIC3, PON2, PIK3IP1, GTF2H2B, SLC35D2, PLLP, ESRP1, MAP2K6, SCD5, NUP37, UTP6, DIAPH2, CIAO3, MAL, UGT2B28, CLMN, GPR183, PRKCQ, BTNL8, NDUFB8, MSX1, BID, ALDOB, IL1R1, FAR2,
SERINC5, SPC25, SAP30, COMMD8, MMD, CASP6, GABRB1, CNIH1, ADRA2A, SPOCK1, MOBP, CGRRF1, PRR15L, ADI1, CD200, LAMC2, RNASET2, SERPINA3, SUCLG2, BLNK, BTF3, PCCA, DPH5, SNAP25, AREG,
LY75, SELENOW, FAM107A, ANGPT2, CAMTA1, TM4SF20, QRSL1, BMP6, KLHL27, UQCRC2, BAALC, MRPL33, KRT8, SPINK4, ZNHIT3, UFC1, FAM162A, MOG, FABP6, RPS6KA5, GRAMD1C, RPL14, TST, RASSF2, KCNN3
